Organism: Homo sapiens
Source: Enrichr library LINCS L1000 Chem Pert
Set type: genes differentially expressed after treatment with a drug or compound
Resource: https://clue.io/

Up-regulated or higher (47):
AASS AGO2 AKTIP ANO10 AP2S1 APOE ARHGEF3 ATF1 ATP2A3 ATXN10 BICD2 CACYBP CAD CEP76 CLN5 CNOT8 CTRL CYSLTR2 DNAH3 DNAH9 DPT FMO2 FOLH1 FRZB GCAT
GNL3L HDGFL3 HGD HNRNPH3 IER3IP1 IFI44L IGF1R IPO9 ITPR1 KLHL21 MARS1 MSRA NOS3 NPAS1 PATJ PIGH PPP1R14B PPP2R5A PTMA REX1BD SOX11 UBQLN2

Down-regulated or lower (44):
ABCA5, ABCC6, AJAP1, AMBN, AP1M2, ASB1, ASF1A, AURKA, B4GALT7, BIRC3, BMP3, BTN3A1, CD164, CD81, CD86, CLTA, COL1A1, CUL9, DAXX, DHRS2, DOCK6, DPYSL4, EBP, EML3, EPHX2,
FCER1G, GTF2A1, HLA-DMA, HROB, IGFBP1, IGFBP2, IGHM, IL6ST, LINC01565, MICALL1, NPM1, NPRL2, OXCT1, PRUNE1, RPN1, SEC22B, STAT5B, ZSCAN18, ZSCAN2

Gene set: CPD002 PC3 24H-cytarabine-10.0
